Set: CPC006 RMGI 6H-importazole-60.0
Species: Homo sapiens
Database: Enrichr library LINCS L1000 Chem Pert
Set type: genes differentially expressed after treatment with a drug or compound
Resource: https://clue.io/

Up-regulated or higher (109):
- ACSL3 (acyl-CoA synthetase long chain family member 3)
- ADA (adenosine deaminase)
- AFF1 (ALF transcription elongation factor 1)
- ALG12 (ALG12 alpha-1,6-mannosyltransferase)
- ALMS1 (ALMS1 centrosome and basal body associated protein)
- ALOX5AP (arachidonate 5-lipoxygenase activating protein)
- ANK2 (ankyrin 2)
- ANKRD2 (ankyrin repeat domain 2)
- APEH (acylaminoacyl-peptide hydrolase)
- APOE (apolipoprotein E)
- ARID1A (AT-rich interaction domain 1A)
- ARL2BP (ARF like GTPase 2 binding protein)
- ARSD (arylsulfatase D)
- ATP1A1 (ATPase Na+/K+ transporting subunit alpha 1)
- ATP2A3 (ATPase sarcoplasmic/endoplasmic reticulum Ca2+ transporting 3)
- ATP2B3 (ATPase plasma membrane Ca2+ transporting 3)
- ATP6V0E1 (ATPase H+ transporting V0 subunit e1)
- ATXN2L (ataxin 2 like)
- B3GNT1
- BAP1 (BRCA1 associated deubiquitinase 1)
- BHLHE40 (basic helix-loop-helix family member e40)
- BIN3 (bridging integrator 3)
- BLOC1S1 (biogenesis of lysosomal organelles complex 1 subunit 1)
- BMP3 (bone morphogenetic protein 3)
- BMP7 (bone morphogenetic protein 7)
- BNIP3 (BCL2 interacting protein 3)
- BNIP3L (BCL2 interacting protein 3 like)
- C11orf71 (chromosome 11 open reading frame 71)
- C5 (complement C5)
- CACNB2 (calcium voltage-gated channel auxiliary subunit beta 2)
- CALM1 (calmodulin 1)
- CASP6 (caspase 6)
- CCKBR (cholecystokinin B receptor)
- CDC14A (cell division cycle 14A)
- CDC14B (cell division cycle 14B)
- CDC40 (cell division cycle 40)
- CDH2 (cadherin 2)
- CHCHD7 (coiled-coil-helix-coiled-coil-helix domain containing 7)
- CLDN7 (claudin 7)
- COA1 (cytochrome c oxidase assembly factor 1)
- COCH (cochlin)
- COL11A1 (collagen type XI alpha 1 chain)
- DDX19A (DEAD-box helicase 19A)
- DDX52 (DExD-box helicase 52)
- DERA (deoxyribose-phosphate aldolase)
- DHRS12 (dehydrogenase/reductase 12)
- DHX9 (DExH-box helicase 9)
- DLK2 (delta like non-canonical Notch ligand 2)
- DRD1 (dopamine receptor D1)
- EMC7 (ER membrane protein complex subunit 7)
- ERVMER34-1 (endogenous retrovirus group MER34 member 1, envelope)
- ETHE1 (ETHE1 persulfide dioxygenase)
- FBLN2 (fibulin 2)
- GMDS (GDP-mannose 4,6-dehydratase)
- GNAI3 (G protein subunit alpha i3)
- GP2 (glycoprotein 2)
- GPR22 (G protein-coupled receptor 22)
- GUCY1B2 (guanylate cyclase 1 soluble subunit beta 2 (pseudogene))
- GUF1 (GTP binding elongation factor GUF1)
- H2BC5 (H2B clustered histone 5)
- HDAC6 (histone deacetylase 6)
- HEMK1 (HemK methyltransferase 1, mitochondrial release factors N(5)-glutamine)
- HESX1 (HESX homeobox 1)
- HNF4G (hepatocyte nuclear factor 4 gamma)
- HNRNPDL (heterogeneous nuclear ribonucleoprotein D like)
- HUNK (hormonally up-regulated Neu-associated kinase)
- HUS1 (HUS1 checkpoint clamp component)
- ITGA8 (integrin subunit alpha 8)
- KCNMA1 (potassium calcium-activated channel subfamily M alpha 1)
- KDM4A (lysine demethylase 4A)
- KERA (keratocan)
- KIAA0894
- KIF18B (kinesin family member 18B)
- LPCAT4 (lysophosphatidylcholine acyltransferase 4)
- MFSD1 (major facilitator superfamily domain containing 1)
- MSX1 (msh homeobox 1)
- NPM1 (nucleophosmin 1)
- NPRL2 (NPR2 like, GATOR1 complex subunit)
- NPRL3 (NPR3 like, GATOR1 complex subunit)
- NRF1 (nuclear respiratory factor 1)
- NRSN2 (neurensin 2)
- NRTN (neurturin)
- ODAD2 (outer dynein arm docking complex subunit 2)
- OGFOD1 (2-oxoglutarate and iron dependent oxygenase domain containing 1)
- OXA1L (OXA1L mitochondrial inner membrane insertase)
- P2RY2 (purinergic receptor P2Y2)
- PAGR1 (PAXIP1 associated glutamate rich protein 1)
- PALB2 (partner and localizer of BRCA2)
- PHKB (phosphorylase kinase regulatory subunit beta)
- PIK3R3 (phosphoinositide-3-kinase regulatory subunit 3)
- PKP3 (plakophilin 3)
- PLEKHH3 (pleckstrin homology, MyTH4 and FERM domain containing H3)
- PRCP (prolylcarboxypeptidase)
- PREPL (prolyl endopeptidase like)
- PRNP (prion protein (Kanno blood group))
- PTPRF (protein tyrosine phosphatase receptor type F)
- RAB15 (RAB15, member RAS oncogene family)
- RARB (retinoic acid receptor beta)
- SPACA9 (sperm acrosome associated 9)
- TBC1D1 (TBC1 domain family member 1)
- TBC1D13 (TBC1 domain family member 13)
- UBQLN2 (ubiquilin 2)
- ZNF132 (zinc finger protein 132)
- ZNF287 (zinc finger protein 287)
- ZNF329 (zinc finger protein 329)
- ZNF821 (zinc finger protein 821)
- ZNF83 (zinc finger protein 83)
- ZNF862 (zinc finger protein 862)
- ZNF91 (zinc finger protein 91)

Down-regulated or lower (38):
ABCG1, ACAA1, ADK, ALDH1A3, AOX1, BRAP, CACNB1, CALR, CAND1, CAND2, CCDC22, CCNC, CCND3, CENPC, CUL9, CXCR5, DDX4, DNPH1, DPY19L2P2, FDFT1, GAR1, HOXD11, IL13RA1, IL16, INTS3,
KNOP1, LLPH, PPID, PRDX2, QTGAL, RAC2, RAP1GAP, RUVBL1, SKIC2, SPR, STAT5B, TBP, TMEM109
